Organism: Homo sapiens
Source: CM4AI KOLF21J CRISPRi Gene Perturbation Atlas, Harmonizome

Up-regulated genes (220):
PRR4, KLF5, MYZAP, TMPRSS15, HSF2, CES4A, ADAMTSL5, TTLL8, PXT1, MSANTD5, OR52N4, VCF2, ELOVL3, TEX101, SLC6A13, IL31RA, RDH8, GCSAML, MAP1A, BAAT, TSSK4, IL1R1, SPATA31C2, VWF, PHC1,
CHAD, CCDC124, TGM5, ZC3H12D, SQOR, PCDHGA11, ZAN, OR4F17, ANXA1, TLR2, P2RX2, FGF7, OR56A3, EIF3A, PCARE, RGS21, PLPP4, SCNN1A, SPATA9, ZNF582, MUC6, NRGN, PLCD4, BTK, TERB1,
ELP6, EOLA1, PAX3, RHOQ, NPIPA8, TEX48, GFM1, PDF, ERLN, CACNG4, H3C13, PHOSPHO2-KLHL23, ANGPTL5, TGM6, FRS3, GJB2, CFAP99, TBX20, BPIFB1, ADAM29, CHRNA6, MYLK2, KIAA1755, BRMS1L, BSG,
CCDC152, SIDT1, NKX2-6, RSPH4A, GYS2, AMER2, MEIKIN, BRWD1, FCMR, C3orf22, ATOH7, ASCL2, GTF2H2C, SPINK4, RTN4RL1, F10, HTR1B, COA6, ADAM12, BPIFB4, TAF7L, HPGDS, EEF1AKMT3, SLC16A8, OR56A4,
C1GALT1C1L, GRIN3A, SCN11A, C3orf80, ABCA9, ELF4, AMN, C2CD4B, FCGR2A, CBLIF, CPO, H4C12, ROMO1, ZNF682, TCP11L1, GSG1L2, RILPL1, TAS2R19, CHCT1, SLC22A6, H2AP, SLC8A3, CFAP184, CAMK1G, SLC38A3,
AQP1, PCDHB13, CLEC5A, UCN, LCN10, SIGLEC11, GUCY2F, MUC1, BST2, EDN2, RIC3, CASQ1, PLB1, MAP1LC3C, TAF1L, CD22, CIZ1, SIGLEC1, NUP205, MYOM2, HBG2, COXFA4L2, RAB36, CCN6, SLC2A2,
FBXO39, MPHOSPH8, HCRT, CHAT, PFKL, H1-3, FAM178B, CRYGN, ZCCHC12, RPGRIP1, DMTN, ADRA2A, DLX2, USP9X, ELFN2, SH3KBP1, FAIM2, TMPRSS7, USP6, VIT, GLIPR1, ZBED4, KAT7, RAX, ANKS4B,
SEC23B, RNF222, GBP1, KY, AKAP14, TSPAN32, BSND, APOL2, CD33, MMP3, CPLX3, EPHA10, APOBEC4, MEPE, PBX1, GNPDA2, SLC12A3, GOLGA6L10, LY96, ATP8A1, MYL7, PEAK3, C11orf16, RSPH1, SIM2,
CLDN9, SPACDR, GP6, CPB1, NBPF20, C17orf100, CISH, CFHR4, LMO1, OPRM1, FTCD, MGAT4C, TPPP, KIAA0040, OR6B1, ACKR5, BHLHA15, VAPB, C20orf202, CTXND1

Silenced gene: ARL6IP5
